Organism: Homo sapiens
Source: Harmonizome dataset LINCS L1000 CMAP CRISPR Knockout Consensus Signatures
Set type: gene perturbation
Association: gene-gene associations by differential expression of gene A following perturbation of gene B
Measurement: gene expression by L1000 assay

Increased expression (250):
BMP4, DNAJA3, DCXR, NTS, NMU, SLC6A8, PRDX2, HILPDA, NRN1, RRS1, ENO2, FGFR3, CHI3L1, OIP5, CNN3, HBB, AKR7A2, TMEM158, DLGAP5, GGH, BIRC5, CLU, NUSAP1, CHKB, CTNNAL1,
EIF5A, KIF20A, JCHAIN, DHFR, RPA3, NQO2, LMNB1, PRKAR2B, DPYSL3, ITGAE, LEF1, CA9, NRGN, HPF1, LBR, FASN, CCNA2, NEIL3, TMSB15A, GINS1, KIF18B, SERPINE2, ANP32E, ID1, GSTO1,
RAPSN, FABP6, PSIP1, TMEM38B, SV2A, LSM2, BRCA1, MGAM, TMEM14B, LRRC17, PSRC1, PPA2, HADHA, PLPBP, POLR2L, SPC25, ATP6V1D, RHOB, NEK2, OLFM4, DHCR7, LTA4H, HDDC2, DIRAS3, TMEM106C,
SRP9, CYB5A, GBE1, ACO1, KIF4A, WASHC4, LTF, MAD2L1, ALDH3A2, NDUFB6, SLC16A1, MTARC1, HP, CST3, RPS5, TSNAX, HSDL2, FABP1, IGFBP5, AURKB, KLRB1, IL7R, C1R, RNASE2, RANBP1,
MAT2B, AMD1, KLHDC3, LAPTM4B, EREG, B3GNT1, FAM162A, ASH2L, CST7, PITX1, DLEU1, GSTA1, KIF11, SLC37A4, GLO1, KRT13, CCNF, BUB1, TRMT5, ASF1B, CEP70, CLC, RXRA, SELL, TMEM14A,
DUT, DEFA5, PRKACB, WDR7, THYN1, NCKIPSD, ZBTB18, MYBL2, INSIG1, ANP32A, POLE2, COQ2, RBX1, NSL1, NUP37, PRIM1, PPP3CB, PRRC2A, GTSE1, MCM6, SCD, ALDH2, DEFA6, DMBT1, SERBP1,
ALDH6A1, AUTS2, NHERF1, RCN2, CFI, EPHX1, CDCA3, ERAP2, MOCS2, COPS4, NDC80, RLIG1, COMMD10, MS4A3, IGFBP2, NUCKS1, NCAPG2, PLBD1, QDPR, PRKDC, LIN28A, NANOG, GALNT1, GAMT, ABHD10,
CDK1, HNRNPL, CDH3, PLK1, PDIA3, EXTL2, FOXM1, APOBEC3B, LTBP1, TROAP, MTHFD1, CLIC3, E2F8, DDHD2, PIMREG, AURKA, PLOD2, SELENBP1, KRCC1, PCP4, APMAP, SLC19A1, TMEM106B, CD2, FBXO5,
GALNT10, TYRO3, HMMR, CD320, PTCH1, SET, KYAT3, GATM, CASC3, COL1A2, TK1, FLOT2, VBP1, LMNB2, ZDHHC4, RNF130, NT5DC2, ABCE1, ALDOC, EIF2AK2, DEK, LMO3, LSM6, ESPL1, PARP16,
ALG8, SLC2A4RG, CLNS1A, RPA2, UBE2N, GCHFR, SUCLG2, MRPS27, TAF15, PBX1, GATD3, GLB1, NELL2, CDC6, PLP1, PAICS, RNASE6, SNRNP40, CRLF1, MRTFB, BTBD2, DEPDC1, PARK7, USP1, PCYOX1L

Decreased expression (250):
MX1 IFI27 IFI44L IFIT1 COG7 KRT14 PROM1 HSPA1A KRT7 HMOX1 KRT17 ISG15 ASS1 CDKN1A CCN2 APOD IER5 LAMC2 TRIM29 SLC38A1 INHBA TNFRSF10B AKR1C2 CXCL8 TFPI2
JMJD1C GABRP MVP HSPA2 SGK1 MMP7 IFI44 MFAP5 SCGB2A2 SPATS2L TM4SF1 PELI1 TPBG DUSP5 KLF6 SIK1 MGLL IRF9 KLF4 NT5E NPIPB3 ISG20 DNAJC12 NEAT1 IFI6
LAMB3 AKR1C1 CRYAB MSMB EGR2 MYO1B NEU1 TGFBI KRT23 SASH1 PARP12 MMP10 KYNU HSPA6 ADO CXCL5 OAS1 MAP7 MAP1LC3B GAS1 AHR MYBPC1 TRIM22 TAP1 DNAJB2
CXCL1 RGCC OSR2 BCAS1 AMIGO2 STK26 TIPARP IFIT3 HERC6 KLHL24 IRF7 ZNF706 CRABP2 SAT1 YBX3 TFF1 GAREM1 OXTR TENT5A BHLHE41 COL15A1 TOX3 COL16A1 RSAD2 AZGP1
CCNG2 PLAU CD55 UBE2L6 MIR22HG SP100 TIMP1 ISLR RELB PTPRN2 PERP PRNP OAS2 TNFAIP3 ATF3 OAS3 HSPB8 KCTD12 WIPI1 TSPAN1 MCL1 PIP INAVA SLPI MUC5B
KRT81 MYC BTG1 SLC31A2 XAF1 BSDC1 GSN ARMCX1 PTHLH RRAGC DUSP10 CHGB ADAMTS1 OXA1L ELF4 CPM ADAMTS5 BEX4 PPP1R15A SERPINA5 FHL2 GAS6 GADD45A RET SERPINB2
CYP1B1 KRT5 ALDH7A1 ZMAT3 RAMP1 FRMD4B ANXA2P2 TPPP3 GCNT3 YPEL5 WASL SMPDL3A TNFSF10 SQSTM1 ZBED2 TNIP1 INPP4B GOLGA8H SLC7A11 TBC1D12 NOTCH2NLA LAMA2 AHNAK PMAIP1 SMURF1
SLC12A2 PHLDA2 PTGER4 JAK1 IGF1R PLLP MUC16 BTG2 MICAL1 MX2 SPAG9 RAB9A SYNM ZNF83 NFKBIA LGALS3BP OGA TUFT1 RRAD MYRF OAT LIMK2 SCGB1D2 SGCE EPB41L3
CYB5R2 RSRP1 AKR1C3 RABGGTB RABAC1 ACTA2 SPAG1 TRIP6 PSMB8 TXLNA SLC30A1 HOMER1 HSPH1 PLA2G4C IFIH1 DEFB1 EGR1 AKR1B1 PTN CMAHP CXCL6 HERPUD1 ARHGEF2 FYN SCGB2A1
SOWAHC IL6 TACC2 AGTR1 KLK11 FN1 MBNL2 DUSP4 PLPP2 PLK3 CTSL RYBP KLK5 ADAM10 POSTN POLDIP2 SAMD9 DDX60 OGFRL1 AHNAK2 SLC2A6 ABCG1 TGFA NDE1 CAVIN3

Gene list: COL4A3
collagen, type IV, alpha 3 (Goodpasture antigen). Type IV collagen, the major structural component of basement membranes, is a multimeric protein composed of 3 alpha subunits. These subunits are encoded by 6 different genes, alpha 1 through alpha 6, each of which can form a triple helix structure with 2 other subunits to form type IV collagen. This gene encodes alpha 3. In the Goodpasture syndrome, autoantibodies bind to the collagen molecules in the basement membranes of alveoli and glomeruli. The epitopes that elicit these autoantibodies are localized largely to the non-collagenous C-terminal domain of the protein. A specific kinase phosphorylates amino acids in this same C-terminal region and the expression of this kinase is upregulated during pathogenesis. This gene is also linked to an autosomal recessive form of Alport syndrome. The mutations contributing to this syndrome are also located within the exons that encode this C-terminal region. Like the other members of the type IV collagen gene family, this gene is organized in a head-to-head conformation with another type IV collagen gene so that each gene pair shares a common promoter. [provided by RefSeq, Jun 2010] (NCBI Entrez Gene Database, 1285)
Link: https://ncbi.nlm.nih.gov/gene/1285
